# GSE202434,GSE202438 4 V 11 TALAZOPARIB HUMAN

Organism: Homo sapiens
Source: Enrichr library RummaGEO DrugPerturbations 2025
Set type: genes differentially expressed after treatment with a drug or compound
Resource: https://rummageo.com/

Up-regulated or higher (895):
GPR137B, PLA2R1, TIMP2, MYO6, PAF1, WDR48, ZNF804A, PGAP3, RAB6A, TNFSF10, UGT1A10, UTRN, CEP192, KREMEN1, SLC35F5, LYPD6, ABI1, FBXO34, PSEN1, DENND6B, METAP2, JAK1, PIK3C3, MMP2, CBFA2T2,
PLPP1, H4C15, DGAT2, MYL12A, PAPLN, CD244, MTPAP, GARRE1, VGLL3, RETREG3, MIA3, FUCA1, PHYH, ADAMTS18, MAPK8IP3, BRWD3, TGIF1, GSTZ1, CITED2, DENND2A, TMC4, KLF9, ZNF652, GATA3, TUBA1A,
FAM171A1, VGLL1, TUFT1, SOS2, CCDC149, ESCO1, ARRDC3, RNF144B, TUG1, N4BP2L1, BDH2, SLC16A2, FAM114A1, ALDH7A1, PCTP, TCF7L1, ANOS1, EFEMP1, PHF21A, AGO4, NCOA3, ARHGEF26, CYTH1, SEC31A, PCIF1,
UBL3, PLEKHO1, NTN4, PERP, PPP2R5C, SH3BP5, GON4L, CYBRD1, KRT15, ZNF627, MAP3K14, CRTAC1, ABCG1, APH1A, SUN1, SNCA, ZBED1, PIP5K1A, PPM1A, TRAK1, TM9SF1, HGS, BBS1, SWAP70, PITPNM3,
EPC2, ZNF711, COPG2, AFAP1L2, SMIM14, CYYR1, BCAS1, PLAC8, PMEPA1, FMNL3, ABCA5, ARHGEF40, SPINT2, THRB, SLC2A3, ZNF623, GALNT12, HERPUD1, EEF2K, KIAA1217, PPP1R3B, BCAS3, LANCL1, ANXA4, MMUT,
CUL7, DCAF6, CDK19, ADGRL2, ATRX, DTNB, LNX1, IQGAP3, SNAI2, RNF139, FRAS1, PCMTD2, SYDE2, ZNF251, TOGARAM1, NCOA1, ZNF512, KANK1, ADM, CSMD3, ARSA, OXR1, SLC25A43, JPT2, H2BC21,
PDE5A, DACT1, DPYSL4, COL6A2, RNF103-CHMP3, ENC1, ZNF516, MT1X, TRPV6, RAI14, YIPF3, PRR5L, MAP4K1, ETS2, CCNL1, SEZ6L2, RASD2, WDTC1, TMEM52B, KIAA1549, CCDC80, THBS3, MATN2, TPM1, FOXJ2,
OSR2, CALD1, PPP2R2B, BNIP3L, GOLM2, HLA-DMA, MTMR3, ARL6IP1, PHLDB2, GRB7, WDR83OS, H2AC19, SLC66A3, MXRA5, NAGLU, PRRC1, HACD4, ATG14, CTSS, KLHL24, FPR3, SPRR1B, ERP27, EFNA5, ARL4A,
F2R, GOLGB1, FBXL16, CDH23, GPRC5B, COL5A1, KATNIP, SLC17A5, PTPRK, ZIC2, CABLES1, PPARA, CTSH, H2BC5, ITGB6, FAM117A, TGFB2, BMERB1, PIAS1, HLA-F, MDFIC, TACC1, BAZ2B, C3, MYO5B,
SIRT2, GPNMB, PRKCD, PCMTD1, CNTNAP4, NSD3, SORL1, BPHL, ATRN, TNFRSF19, ATP9A, PNKD, LFNG, LRP12, DIO2, NID2, SP8, DAG1, ALS2CL, FAM171B, EPAS1, KMT2C, VGLL4, PTPRG, VWA5A,
ADGRF4, PROS1, ESYT2, EDN1, ABR, KLF6, MAGED2, ACKR3, SESTD1, PRCP, B4GALNT3, LPP, FARP1, KDELR3, SIDT2, MTURN, MAML2, REL, MYCL, IGSF9, YIPF5, CALCOCO1, PER3, SSH2, PRSS23,
SEPTIN6, FSTL1, TSC22D1, SELENOP, IKZF2, HPN, LAPTM4A, NAV2, ELF3, NEU2, TRIP11, NOTCH2NLB, CRK, BBS9, SH3BGRL, GTF2I, MAN2B2, PTGES, ARL15, RAPGEF2, PTPN21, PRKCA, IL1RN, PYGL, FBLN2,
H1-2, CYTH3, MAPRE3, PLEKHG2, TBC1D5, VILL, NOTUM, TRIM37, HIBADH, PALM, NCSTN, LOC102724023, RIOK3, ETAA1, ATXN10, MED29, NRBP2, STK38, HMGB3, ABAT, ZNF608, INSIG2, CTDSPL, WASF2, ACOX1,
S100A9, APOL6, FAM234A, ARHGAP42, RIPK4, BBOX1, NLGN4X, SAMTOR, RBL2, ACVR2B, GTPBP2, ANTXR1, UNC13D, CD9, BMF, SLC39A2, RIC1, TNFRSF21, LMBRD1, RIN2, CRIM1, ATP1B1, TOP2B, FNDC3B, IMPACT,
TESK2, MECOM, JDP2, ZDHHC9, ECH1, DTX4, SEMA3C, PTPRB, GPC4, PRICKLE1, SEPTIN3, NEBL, BTG2, CPPED1, RNF169, DAB2, USP25, FUT8, STX7, FRMD6, TMEM255A, PIK3IP1, CAMK2N1, PKN2, PIK3CA,
MIMS2, TANK, ADGRF1, VPS39, KRT16, TIMP3, LSM14A, XPC, ADPRHL1, SCD5, BBS2, ASAH1, SEMA4F, LMF1, TRIM29, TNFAIP8, JMY, ATP6V1B1, MBTD1, PLD3, FOXL1, RHOU, H2BC12, ZER1, NAV1,
UBA7, GRHL2, LPIN2, ADAR, IGBP1, ZNF184, COL4A5, RAB13, TBCK, ATP2A3, GPRC5C, BASP1, PTK2B, GAA, DLC1, TRANK1, ZNF44, POGZ, EXOC6B, GRN, FNBP1L, WNT4, SLC44A2, PI4KB, YPEL5,
BRD3, RNF141, HBP1, BCL11B, TRAM1, LIMS2, VWDE, WDR6, TNFRSF1A, ZNF704, GAN, ALPP, MBNL2, TMEM45A, CDSN, ALDH6A1, KIAA0040, PALB2, TNNT3, POLR3GL, COPA, SKAP2, ERBB3, FYN, JARID2,
SETD2, NDFIP2, RCAN1, NR1D2, ASH1L, KLHDC2, COL18A1, SOX9, GJA1, EFNA1, TP53INP1, LHPP, C1RL, GNAI1, CTSO, SLC40A1, SIK2, TLE4, CLIC5, CUX1, PHLDB1, SYTL5, CLSTN3, KANSL1, ZBED2,
H3C7, OLFM2, KIT, DCAF5, KLK5, RUNX1, SFT2D2, FBXO17, FOXP1, CLIP4, TMUB2, DCAF10, PBXIP1, SLC29A3, PIGC, SLC1A3, IL13RA1, PLCXD2, GBP4, LMO7, FLRT2, RPS6KA2, ATXN1, LMO4, CHMP1B,
ARID4A, TENT5A, CLCN7, SKIL, ERCC5, FLCN, C6orf89, LITAF, MMP28, SPOCK1, ADGRB2, CYP2B6, PDGFB, EIF4A2, WNT11, FAM78A, EIF3K, FAT4, KSR1, MSX2, SMAD7, TNFAIP1, PDE4DIP, NIPAL2, FBXO11,
TSPAN2, S100A10, STAT5B, BBLN, PEPD, MFHAS1, CSMD1, STON1, FLII, YIPF4, SLC30A4, TLR1, ZBTB1, NBPF12, ACTR10, KANK4, PDXDC1, PXDC1, ROBO1, ZNF214, RAP2A, ELOF1, KCTD11, ABLIM3, CLDN1,
LPCAT2, HOMER2, RAB40B, AGBL5, GBP2, CDS2, REPS2, PDCD4, CPQ, PABPC1, CD22, PLEKHF2, EEIG2, SBF2, ETS1, ARFGAP3, HTRA1, SUPT5H, NRXN2, SAMD12, ZFP36, GORASP1, EDIL3, SPEF2, RBMS3,
INHBB, A2ML1, CLDN11, NPNT, RAB9A, RAB11FIP4, GSTK1, KCNK6, DHRS1, SLC31A2, HEG1, ITPKC, SPTLC3, EPS8, BEND7, RTF1, FAM3C, CCNDBP1, EZH1, KLHL36, PI4KA, PARD3, DECR1, BMP6, PDGFRL,
ST6GAL1, RORA, NECTIN4, HGSNAT, TMEM98, C3orf62, BTBD3, ZC3H13, MMP13, MYO1D, GJB2, KRT17, VPS41, CGNL1, CLVS2, FKBP7, HID1, APOBEC3B, TELO2, MAGED1, BMP8B, H2AC6, BCL2L11, CCDC171, XPR1,
VIPAS39, ITLN2, KRT1, SAMD4A, ALDH5A1, VPS4B, RHOT1, YPEL2, SUSD6, APPL2, TES, ATP8B2, DENND4C, UGT1A1, MYL12B, GNPTG, FGFR2, ATP2B4, ACBD4, OLFML2A, ZNF558, MUC15, FOSL2, MEX3C, DIP2C,
STOX2, LGALS3BP, FRMD4B, PBX1, MPHOSPH8, ENDOV, BCL9, FBXW9, OTUD7B, LRRC23, SMIM29, GBA1, BRWD1, PTPRA, NCAM2, GLCCI1, EFNB2, PGRMC2, DAAM1, MT1F, STAC, ATXN3, FNTA, KLHL22, FBLN1,
EPHX2, SPATS2L, BHLHE40, DEDD, SYNGR1, LIMCH1, OPTN, KLF10, LONP1, ANKRD13B, GJA3, CCNG2, TSPAN13, MUC20, RND3, ARFGEF1, FBXL20, MTUS1, SUMF1, TIAM2, SIAE, RAB5A, MRTFA, ZNF687, LRCH1,
SLC38A10, IL10RB, ZNF75D, RBFOX2, WDFY1, MAG, VPS45, UGT1A6, ABCA2, OLFM4, METTL25B, GAREM1, PAIP2B, TRIO, STARD13, PLAAT3, TRIM24, BAMBI, PEX13, GCNT1, PAPSS2, NFKBIA, MATN3, SDC3, EPSTI1,
GPR161, NPBWR1, SLC35D1, COL1A1, CASP14, PLEKHA2, LOC102724428, ATF6, BRD1, PUM2, PGM2L1, IFT140, MAP2K6, SLC2A12, SMARCA1, NCK2, INHBA, HP1BP3, CREB3L4, PNRC1, H6PD, EIF2AK1, PTPRU, LTBP4, GNG4,
VASH2, NEDD9, ANO1, MEGF9, NATD1, ZNF469, NOTCH2NLC, DSC3, OSBPL7, NTN1, TXNIP, SVIL, CRYL1, TET3, SSPN, MFSD6, B4GALT1, SACK1B, SFRP1, PSD3, COL4A4, RFLNB, PPP3CA, MKRN1, NBR1,
BTG1, TSC22D3, PRUNE1, MCL1, WWC3, ARHGAP29, JCAD, VIT, SEMA4A, UST, FAM117B, IGF2BP3, AMOTL1, NUMBL, OLR1, HTRA3, IVNS1ABP, TRAPPC9, PLEKHM1, CDK14, BRIP1, PDK2, WDR45B, THSD7B, SLC26A2,
CPNE2, PRRG4, CYBC1, CCDC92, PRKCSH, ZKSCAN1, S100A11, MYCBP2, STMN1, SRSF8, SLITRK6, SHKBP1, CGGBP1, FAM168A, EGLN3, UPK1B, IFTAP, RGL3, GLT8D1, BCKDHA, ZC2HC1A, TM9SF2, EPHA4, PRKAB2, MMAB,
BCAM, DCAKD, PACS2, F11R, STAT3, KIAA1671, NFATC2, FBXO32, CCDC85A, PDGFD, VPS13B, ALDH1A3, GJB6, PLCL2, CREBRF, ZFAND5, SETDB1, NEUROG2, CD24, RYR1, TOB1, HNRNPH2, AMOTL2, UPK3BL1, BPGM,
CBX2, TMEM67, TTC3, CDC42EP3, LACTB, TFPI, SEMA5A, ZNF217, TECPR2, AP5Z1, DISP2, DOP1B, MFAP5, CDH13, ANKH, ZBTB33, SOSTDC1, N4BP1, CNTRL, POGK, DOCK8, OPN3, HS6ST3, DNASE2, TNS3,
MLLT3, PIGV, ALG11, NUAK1, MTSS1, PUM1, PCDHA12, TRPS1, TMEM59, ETV6, SOX4, GREM1, ZFP36L1, PRPF38B, ACCS, LMNB2, INSR, HIVEP2, KLHDC7B, ERBB2

Down-regulated or lower (1117):
SLC25A39 LRRC38 RANGAP1 THUMPD2 DNAJC5 RNF208 NUP43 ZCCHC17 DKK1 IGF2BP2 ISG15 PFAS FXR1 CDV3 DYSF PPM1G LRIG1 PCYT1B TAF1A ECHS1 COX6A1 PDHX TMEM41A MRGBP TOR1A
ZNF385A TRIM27 ENTPD6 CXXC1 ABCF3 GAMT CCDC59 SMIM10L1 DPEP3 SGTA PLAT CD68 UBC PA2G4 GTSF1 ZNF511 TPD52L2 RAD54L STEAP1B GALNT14 DDX41 SLC25A4 RTL1 WNT7A LUC7L2
NDUFB8 NXF1 MAP2K3 MPHOSPH9 KAT2A PPP1CC HOOK2 SCAF1 EEF1A2 MDH2 PPRC1 PLTP SLC5A6 BOP1 TMEM63A SOX15 ATXN7L3B PROC AP1B1 POLGARF STYK1 MAL2 SIM1 GTF3C3 OGFRL1
NOP14 GRSF1 CKAP4 CBFB TACC2 TOMM34 PHGDH NEFH ARHGEF25 SNAP47 ANXA6 DYNC2I2 PSRC1 GRK5 LMBR1 TFAP2E MOV10 LVRN TMEM201 TBL3 SLC43A3 PGAM5 NOL10 ACO2 AP2A1
UGT2B7 TMEM63B MYORG POLR3A PUS1 YARS2 EPHA2 RFK SNRPC MRPL55 CCT6A DDX23 AEN TRIB1 HSD17B12 CEP78 SF3B3 EPHX1 PPP2R2C NCOA4 MIURF NEIL3 HYLS1 LDHB B4GALT3
NACA ASCC1 NLRP2B PLEKHA3 ZDHHC16 COX5A DHX37 TLR4 MOK ZDHHC4 HNRNPU CARD10 PRMT1 SLPI STS PDPK1 CARNMT1 IBA57 OAZ2 PSMD3 IRAK1 AIFM2 LYNX1 UFD1 CDK8
UCP2 NACC1 DGKZ SHLD2 CGAS EIF4H CPOX PPP1R18 DOLPP1 LANCL2 WSB2 USP32 PACC1 NRBP1 CDK4 KIF1A TRIML2 GATC PWP1 SLC39A4 POLR3G TATDN3 RBM17 SYNM LMNB2
IGF2BP1 SSRP1 ACTR1A ZDHHC5 F3 NPM1 RAN ORMDL1 TUBA1C TMEM69 VSIG10L RNF10 TUBA1B SNRPA1 PRMT2IP CHID1 NIBAN1 TRABD ARID3B SLCO4A1 KRT8 ANXA7 RPN2 FXN SLC3A2
EIF2S2 EMP1 SCFD2 AJAP1 CDCP1 REXO2 MAP4K2 POPDC3 GATA2 RHOF SRMS HSPB8 POLR2G TSPAN1 CYP51A1 NELFCD ITPR3 ALKBH5 EIF4A1 PRAME VEGFA RLIG1 MX1 UQCRQ ATP5MC3
MAPK13 TCHP TOMM40 TGFBI WRAP53 ANTXR2 CCT7 SHMT2 SEC24C RANGRF ATP6V0B NAPSA CDCA5 SH3BP1 HAUS8 COQ3 ASDURF LAYN GALP COL17A1 HNRNPC PTGES2 ACOT7 FGFBP1 HASPIN
MRPL21 IMPDH1 PRR14 STAT6 XPO6 PPIF MRRF CDC20 CCNA1 MAP2K2 MYBBP1A ATAD3A SPATC1L FAM162A NRG1 HKDC1 MYO10 GANAB RAD23B CASP8 KPTN TRIM44 FGFR4 TM4SF19 USP51
PUSL1 PPIE VPS26B GATAD2A RNF40 LAS1L GHDC CRISPLD1 CLPP GLB1L2 DGKA PARP1 DDIT4 DDX27 ARHGDIB ATIC SAE1 LSM10 EZR GPX3 ALOX12 RPP25 STAMBPL1 VOPP1 FAF1
SLC25A3 ADSL RCC1L CALM1 DDX54 UPF1 MARS1 LRRC8A COQ9 DHCR24 SLC25A21 HYOU1 FCHO1 TRPA1 DYRK1B KLHL21 SFXN4 HOMER2 ARF3 PGRMC1 RANBP1 CDK5RAP1 NTM ZKSCAN2 RTTN
RAB35 PPP5C EIF3B GRTP1 TFDP1 TMX2 LAP3 SLC68A1 PLAGL1 PRDX3 ADRM1 BAG2 SRC SERPINB1 NT5DC2 TTLL4 BTBD6 HMGA1 CAP1 TCP1 MSN SH3BGRL3 SUPV3L1 FHOD1 SFSWAP
DUSP4 HNRNPA2B1 GTF3A C1QBP CLCN2 TUBB LOC112694756 ANKRD52 PTGES3 EXOC6 NOL3 ACACA VDAC1 SERPINE2 NRP2 MKNK1 AREG CTNNBL1 ARHGEF4 CCNB1 LHX1 FTL DUSP6 ARRB2 NHERF1
COPS3 ATXN2L TSR1 CNIH2 DNAH14 PROCR LGALS9C P4HA2 USP15 BZW1 GHITM MAPK12 PCCB MTARC1 LDLR VASP MICB ANKRD22 PLRG1 HSP90AB1 POLR3B CALB1 LY6D DNAJA1 TM7SF3
DOLK HMCES AARS1 HM13 AURKB SLC2A1 CTDNEP1 PTBP1 ARF1 STIP1 NVL TXNL4B BAIAP2L2 DDB1 ATF5 TONSL NAPRT ANP32B SEPHS1 ARL5A HNRNPD KCNS1 SARS1 CCDC86 PFKM
ARFIP2 PELP1 CLDN12 IL6R GAPDH SLC8B1 ZNF22 WDR3 PNPT1 TUFM ARMCX2 PDLIM7 HSPBP1 CMTM3 AP2S1 SLIT2 PHLDA1 CCND3 WBP11 TRIM58 FASN PCBP2 HEATR3 KNSTRN EIF3I
ADIPOR1 CUTC PRPSAP2 MRTO4 UTP4 PISD AP2M1 FSD1 MBOAT7 EXOSC2 KNTC1 E2F4 PSMC5 PCBD1 SF1 LRRC20 SDHB GNPDA1 SSR3 SET PCDHGC3 CCNF TANK DENR UNC119B
ELAC2 BCCIP ETV4 ACTN1 MPZ OLA1 CHST11 PITRM1 ALG3 MYBL2 SART3 KATNB1 AK2 MMP1 PRKAR1B RPL6 CSNK2B NUP205 IFRD1 POP5 DNM1 EXOSC8 EIF4G1 FST TBL2
AACS APEX2 PKP1 ST3GAL1 DNAJA2 NOLC1 NQO1 TBC1D13 MTCH2 GDF11 BDH1 ANPEP TDRP NGRN SLC25A22 PAX7 TRIB3 WNT9A AKIRIN1 GOLM1 PEG10 SYAP1 NABP2 ATP6V0E2 ENTR1
SYNJ2 SLFN13 LRRK1 SRRT RUVBL2 TOMM70 PSMA1 ALDOC CPSF4 LY6K CKB MLH1 LPAR1 SNRNP27 ZNF552 UBE3A AHCY AK1 CLPTM1L PBX2 TAC4 KRT18 PKM KDELR1 PTHLH
FIGNL1 NOL12 DPF2 SACK1A MAIP1 GTF3C6 RRP36 EHD2 CTBP2 ZNF544 MRPS15 ABCB9 ARSJ USP54 ATP5PB RRP12 LARGE2 PTPRA MMS19 PUF60 ANKRD30B MPRIP OGDH HSPA5 DNM1L
DUOXA1 ZC3HC1 PCDHB16 ZNF695 CNN3 CCT2 ATP5F1B ABCF1 MICA AGK FAM3B ENO1 PCSK9 SENP3 USP46 BRI3BP PSMC3 NXPE3 CYREN TMEM11 NRM TRIM14 SMNDC1 DRG2 VCP
INSIG1 UNC5B NRP1 LDLRAP1 PIP4K2C RFC5 FTSJ3 COMT GULP1 ERCC2 ERVMER34-1 GSR SPANXB1 GRB10 MRPS16 RAB3B EMC10 ZW10 MCU WDR26 SRP72 DDX11 BUB1B-PAK6 TRAP1 MRPL37
TERF2 CS POLR2H STK40 ALKBH2 TRPM2 DPH7 SLC27A4 DLAT PLIN4 UTP3 SRXN1 EPDR1 ERC2 PARL HSPA9 TUBGCP3 GPN3 MDFI CENPL NDUFB9 CTSC SLC25A5 CD74 GRINA
ORC6 SEMA4B ARMC6 MRPL40 PPP2R1A SURF2 EIF2B3 HS3ST3B1 FADS2 PANK4 IL7R IDH3A NAT10 LPIN1 NTSR1 CTPS1 ZFP64 PDHA1 UQCRFS1 KCTD12 QSOX2 NDUFS7 DHCR7 DNPEP NUP188
PEF1 NOP2 CCND1 SLC41A1 SRSF2 AIDA C12orf43 TUBB4B AIMP1 TCOF1 ABCB6 BABAM1 MDM2 ANAPC7 MISP PRPF38A LAMC2 HIF1AN XDH AP1M1 CXCL8 PRR13 ACSS2 FOXRED2 GPNMB
SPRY4 ZNF232 DEGS1 COTL1 CSTF2T B4GALNT1 HSPA8 MBOAT1 TJP2 NOC4L ITPRIPL1 NUDC SOAT1 MSMO1 PTGFRN CACYBP ATP2A2 PIDD1 PYGB SEMA3A DCAF4 SRPRB HSPD1 IPO4 RABEP1
SQOR RIOK1 UBE2V1 SLC7A1 GPR153 HS3ST1 SHPK SFXN2 TIMM44 ELL2 GJB5 SLC9A1 ERCC6 GSTP1 AKT1S1 GJB4 EDRF1 MNMIP1 ANAPC5 DNAJC21 EHD4 DBNDD2 HSPB1 GOT2 PXDN
EIF3C ENO2 TICRR GNA11 LRRC42 MARS2 ABCB10 LETM1 METTL13 NUP50 LCK DNAH10 NUP62 PHF1 BNC1 SEC14L3 PRNP APRT DHX34 KLC3 TAX1BP3 CINP MCUR1 DPP3 DNAJA4
ANXA1 RITA1 HMGA2 CDT1 P2RY2 HGH1 USP45 CADPS2 PLAU ELOA LSG1 RBM19 XXYLT1 DPAGT1 GYG1 SH2B3 GCAT NARS2 BNIP3 NUP107 CHD4 SF3A3 PROM2 SIGMAR1 CCT5
DUS3L ZC3H15 HECTD2 UBTD1 HEATR1 SAMD5 NME4 SND1 NCOA3 ATG3 SERPINH1 FBXL13 SERPINB8 SLC12A8 PKMYT1 VAX1 LZTS1 PSMA4 CAPN2 UHRF1 UCHL1 RPS26 GRPEL1 POLE CERK
PDHB GPATCH4 DPP9 KIFBP JMJD4 PITHD1 PHF19 TBC1D30 CDH15 MVK EFTUD2 CLPB DDX39B CKMT1B PRC1 OSMR SREBF1 CARM1 ACER3 STK17A IDE GYS1 LIMA1 ZMPSTE24 RTEL1
GPX2 SMIM44 SHC1 FOXM1 TAF5L PLP2 MMACHC TKT XTBD1 RNPEP RTN3 SRSF9 VDAC2 BAG3 FKBP11 FXYD5 DUSP10 CDCA8 PLOD1 SOAT2 RAB21 ADORA2B GDPGP1 DHDDS OAS2
OAS3 GBGT1 STC2 FANCI KARS1 HSPA4L CAMKK1 GK COPS4 MED21 FOSL1 MRPL18 RPL4 FGF19 SPRYD4 OSGIN1 SRFBP1 TEDC2 CDC42EP2 SEC61A1 NCLN ADD2 LRRC41 AKT1 ABCB8
ENG GRID1 TSPAN14 ESYT1 PAK1IP1 MON1A PLOD3 TMEM125 PDCD11 IDH1 ORAI1 PELI3 RECQL4 EPRS1 DUSP5 TTLL12 CCDC51 ZWINT CLN8 DIMT1 SZRD1 VEGFC SLC37A4 RNASEH1 KCMF1
EGFLAM CD276 TUBGCP2 RARB TANGO2 INTS14 GRWD1 B3GALNT2 DGKG ETF1 MESD KRT6A PEBP1 YARS1 CDK2AP1 POLD1 DIAPH1 NOP56 GTF2H2C_2 MSANTD3 ACSL3 VPS72 WDR5 EPS15L1 NSUN2
ZNF726 TLX1 URB2 PSMB5 ATG13 HMSD MYADM EIF3A CSK NRSN2 MRPL49 DNAJB11 PGAM4 ELMO1 COX15 PLA2G12A MAPK8IP1 MUSK MALL PYCR2 RDH11 NOC2L MLKL MFN2 SPRING1
MAB21L1 FKBP4 PCYT1A ACTL6A CACUL1 PSMD2 CCNC HOXD13 NT5C CLUH SSH3 ADI1 SLC29A2 SLC17A9 UFSP2 TP53RK WDR12 ERGIC2 RABIF CIB1 TUBB3 KLHL42 MRPS18B SEPHS2 MACROH2A1
METTL1 MRPS2 GOLT1A ITGAE NBEAL2 FLVCR1 TPM2 CHPT1 MTHFD1L CHST3 SLC25A15 HNRNPA3 DHRS9 STAU1 IPO9 ITGA5 FMN2 MTG1 ALDH2 NUTF2 AQP3 CMBL UTP11 TGFA CHCHD2
LDHA CD44 CYFIP1 RBM14-RBM4 CLN6 PSMB2 UBL4A PER1 METAP2 HSPA1A KPNA1 RTCA TMEM106C NABP1 SLC6A11 PHF5A FBXO22 PARPBP PPA1 RDH13 BCAT1 LYRM2 RPS6KA4 RANBP9 CYB5B
SLC6A15 RNF126 EPCAM AK8 TRIM28 MLLT11 SLC25A11 ADAMTS1 ANP32A BMS1 XPNPEP1 MYO1E HPCAL1 HAS3 FAM120A COLGALT1 CENPM CBR1 MCM7 HSPA1B PSME3 EED INTS13 RCC1 HCLS1
EWSR1 WDFY2 KMT5A MT1E SLC7A8 TWNK CORO1C PYCR3 DCBLD2 ZIK1 HAS2 AURKA FBN2 EMC6 RAC2 SLC7A5 PREX1 CLEC2L TCF19 VARS1 VEZT EFNB1 PHLDA2 SINHCAF KIF3A
FAM178B SCARB1 MIIP MAPRE2 LAD1 HNRNPF B3GNT3 HSPH1 KHSRP ALDH18A1 SMARCD1 EPHB2 SCD MCMBP IPO8 ZMYND10 ATP5MF-PTCD1

Study: GSE202434, GSE202438
